Set: BRD-K99749624_linifanib_HME1_3_h_1.11_um
Species: Homo sapiens
Database: Harmonizome dataset LINCS L1000 CMAP Signatures of Differentially Expressed Genes for Small Molecules
Set type: small molecule perturbation
Association: gene-small molecule associations by differential expression of gene following small molecule perturbation
Measurement: gene expression by L1000 assay

Increased expression (77):
- 1060P11.3
- ADD3 (adducin 3)
- ANXA4 (annexin A4)
- APOA1 (apolipoprotein A1)
- AREG (amphiregulin)
- ASNS (asparagine synthetase (glutamine-hydrolyzing))
- ASPN (asporin)
- ATP1B1 (ATPase Na+/K+ transporting subunit beta 1)
- BCHE (butyrylcholinesterase)
- BCL6 (BCL6 transcription repressor)
- C7 (complement C7)
- CAP2 (cyclase associated actin cytoskeleton regulatory protein 2)
- CD36 (CD36 molecule (CD36 blood group))
- CD99 (CD99 molecule (Xg blood group))
- CDC42 (cell division cycle 42)
- CFI (complement factor I)
- CTSH (cathepsin H)
- CXADR (CXADR cell adhesion molecule)
- DEFB1 (defensin beta 1)
- DYNC1LI2 (dynein cytoplasmic 1 light intermediate chain 2)
- ENC1 (ectodermal-neural cortex 1)
- EPCAM (epithelial cell adhesion molecule)
- FASTKD5 (FASTK mitochondrial RNA regulator 5)
- FGFR3 (fibroblast growth factor receptor 3)
- FGG (fibrinogen gamma chain)
- FOXG1 (forkhead box G1)
- FXYD2 (FXYD domain containing ion transport regulator 2)
- GADD45B (growth arrest and DNA damage inducible beta)
- GPX3 (glutathione peroxidase 3)
- GSTA1 (glutathione S-transferase alpha 1)
- HAMP (hepcidin antimicrobial peptide)
- HLA-DQA1 (major histocompatibility complex, class II, DQ alpha 1)
- HLA-DQB1 (major histocompatibility complex, class II, DQ beta 1)
- HNRNPD (heterogeneous nuclear ribonucleoprotein D)
- KLF10 (KLF transcription factor 10)
- KRT8 (keratin 8)
- LAPTM4B (lysosomal protein transmembrane 4 beta)
- LEPROT (leptin receptor overlapping transcript)
- LGALS2 (galectin 2)
- LGALS3BP (galectin 3 binding protein)
- LTA4H (leukotriene A4 hydrolase)
- LYZ (lysozyme)
- MAOB (monoamine oxidase B)
- MEIS2 (Meis homeobox 2)
- NFIL3 (nuclear factor, interleukin 3 regulated)
- NHERF1 (NHERF family PDZ scaffold protein 1)
- NMU (neuromedin U)
- NREP (neuronal regeneration related protein)
- OAT (ornithine aminotransferase)
- OLFM4 (olfactomedin 4)
- PAPSS1 (3'-phosphoadenosine 5'-phosphosulfate synthase 1)
- PCMTD2 (protein-L-isoaspartate (D-aspartate) O-methyltransferase domain containing 2)
- PEG10 (paternally expressed 10)
- PHACTR2 (phosphatase and actin regulator 2)
- PIK3R1 (phosphoinositide-3-kinase regulatory subunit 1)
- PLBD1 (phospholipase B domain containing 1)
- PLCB1 (phospholipase C beta 1)
- PLK2 (polo like kinase 2)
- PPP1R3C (protein phosphatase 1 regulatory subunit 3C)
- PRAME (PRAME nuclear receptor transcriptional regulator)
- PRG2 (proteoglycan 2, pro eosinophil major basic protein)
- PRNP (prion protein (Kanno blood group))
- RAB11FIP1 (RAB11 family interacting protein 1)
- REEP1 (receptor accessory protein 1)
- S100A10 (S100 calcium binding protein A10)
- SCG2 (secretogranin II)
- SLC12A2 (solute carrier family 12 member 2)
- SLC25A36 (solute carrier family 25 member 36)
- SLC3A1 (solute carrier family 3 member 1)
- SLIT2 (slit guidance ligand 2)
- ST13 (ST13 Hsp70 interacting protein)
- SYNGR1 (synaptogyrin 1)
- TP53BP2 (tumor protein p53 binding protein 2)
- TSPAN13 (tetraspanin 13)
- TXNIP (thioredoxin interacting protein)
- UGCG (UDP-glucose ceramide glucosyltransferase)
- VCAN (versican)

Decreased expression (86):
- ABCA1 (ATP binding cassette subfamily A member 1)
- AZGP1 (alpha-2-glycoprotein 1, zinc-binding)
- BASP1 (brain abundant membrane attached signal protein 1)
- BAZ1A (bromodomain adjacent to zinc finger domain 1A)
- BHLHE41 (basic helix-loop-helix family member e41)
- CBLB (Cbl proto-oncogene B)
- CBR3 (carbonyl reductase 3)
- CCL20 (C-C motif chemokine ligand 20)
- CCL4 (C-C motif chemokine ligand 4)
- CCNF (cyclin F)
- CD69 (CD69 molecule)
- CD9 (CD9 molecule)
- CDC25B (cell division cycle 25B)
- CDKN1A (cyclin dependent kinase inhibitor 1A)
- CEMIP2 (cell migration inducing hyaluronidase 2)
- COL5A1 (collagen type V alpha 1 chain)
- CRK (CRK proto-oncogene, adaptor protein)
- CST7 (cystatin F)
- CXCL1 (C-X-C motif chemokine ligand 1)
- CXCL13 (C-X-C motif chemokine ligand 13)
- CXCL3 (C-X-C motif chemokine ligand 3)
- CXCL5 (C-X-C motif chemokine ligand 5)
- DNAJB2 (DnaJ heat shock protein family (Hsp40) member B2)
- DUSP4 (dual specificity phosphatase 4)
- DUSP5 (dual specificity phosphatase 5)
- EFHD2 (EF-hand domain family member D2)
- FASN (fatty acid synthase)
- FCGBP (Fc gamma binding protein)
- FHL2 (four and a half LIM domains 2)
- FTH1 (ferritin heavy chain 1)
- GPR137B (G protein-coupled receptor 137B)
- GPRC5A (G protein-coupled receptor class C group 5 member A)
- GZMA (granzyme A)
- HIVEP2 (HIVEP zinc finger 2)
- HMGA2 (high mobility group AT-hook 2)
- ICAM1 (intercellular adhesion molecule 1)
- IGHM (immunoglobulin heavy constant mu)
- IL1B (interleukin 1 beta)
- INSIG1 (insulin induced gene 1)
- ISG20 (interferon stimulated exonuclease gene 20)
- ITGAV (integrin subunit alpha V)
- JADE2 (jade family PHD finger 2)
- KCTD5 (potassium channel tetramerization domain containing 5)
- KRT17 (keratin 17)
- KRT7 (keratin 7)
- KYNU (kynureninase)
- LAMB3 (laminin subunit beta 3)
- LAMC2 (laminin subunit gamma 2)
- LTF (lactotransferrin)
- LYPD3 (LY6/PLAUR domain containing 3)
- MKNK2 (MAPK interacting serine/threonine kinase 2)
- MMP12 (matrix metallopeptidase 12)
- MMP3 (matrix metallopeptidase 3)
- NKX3-1 (NK3 homeobox 1)
- NTRK2 (neurotrophic receptor tyrosine kinase 2)
- NUP62 (nucleoporin 62)
- PBX3 (PBX homeobox 3)
- PDGFA (platelet derived growth factor subunit A)
- PHLDA2 (pleckstrin homology like domain family A member 2)
- PIP (prolactin induced protein)
- POPDC3 (popeye domain cAMP effector 3)
- POU2AF1 (POU class 2 homeobox associating factor 1)
- PPP2R3C (protein phosphatase 2 regulatory subunit B''gamma)
- PTGES (prostaglandin E synthase)
- RARRES1 (retinoic acid receptor responder 1)
- RELB (RELB proto-oncogene, NF-kB subunit)
- RUNX3 (RUNX family transcription factor 3)
- S100A2 (S100 calcium binding protein A2)
- S100A7 (S100 calcium binding protein A7)
- SCGB1D2 (secretoglobin family 1D member 2)
- SCGB2A2 (secretoglobin family 2A member 2)
- SFN (stratifin)
- SPTSSA (serine palmitoyltransferase small subunit A)
- SQSTM1 (sequestosome 1)
- SUV39H1 (SUV39H1 histone lysine methyltransferase)
- SWAP70 (switching B cell complex subunit SWAP70)
- SYNCRIP (synaptotagmin binding cytoplasmic RNA interacting protein)
- SYNJ2 (synaptojanin 2)
- TBX3 (T-box transcription factor 3)
- TFAP2B (transcription factor AP-2 beta)
- TNFAIP3 (TNF alpha induced protein 3)
- TRIM16 (tripartite motif containing 16)
- TRIM29 (tripartite motif containing 29)
- TSC22D3 (TSC22 domain family member 3)
- UST (uronyl 2-sulfotransferase)
- ZMIZ1 (zinc finger MIZ-type containing 1)
